DEPDC1B
Homo sapiens, CM4AI KOLF21J CRISPRi Gene Perturbation Atlas, Harmonizome

Up-regulated genes (212):
TMPRSS13, CFAP97D2, ZNF804B, P2RX1, CLCN1, PTGIR, MORN5, TBXT, CST7, ZNF705D, H4C12, DHH, INPP5J, CYP27B1, TFPI, C10orf105, KLF4, SPINK2, OR56B2, DUOX2, NOTCH2NLB, SERPINA10, FNDC8, FAM110D, MPL,
LOC124905976, PNLIPRP1, NTRK2, EXOC3L1, CAMP, LCN2, KLK12, ALAS2, AGT, PRSS33, ATG9B, ASMT, YIPF7, TMEM11, SASH3, ENTPD3, SERTM2, PDILT, NLRP7, EIF4E1B, SULT2A1, ITPR3, SHOC2, PHKA2, ASTL,
RGPD3, ANKRD34A, KCNV1, GPX6, KLK7, SYCP2, ERMAP, NHSL3, TAS2R50, CMA1, GOT1L1, MINAR2, DEFB109B, FRMPD1, ZNF823, IL37, ZMYND10, ITGAD, HLX, ACAP3, TSPAN19, KLHL33, NPIPB8, ANAPC7, PADI4,
DYNAP, SYNPO2L, TSPAN8, ADRA1B, CIMIP2C, SLITRK1, OR9Q1, ZNF436, PROKR1, SCG5, FCGR2B, ANXA2R, OR5K1, PGR, UROD, LACC1, UCN3, GREM1, RSPH4A, ELOVL3, CCK, AICDA, IGSF21, CSTL1, SLC46A3,
FAM9C, CYSLTR1, PRM1, SIAH3, IL31RA, ASB5, C5orf15, MEGF11, ZNF280A, C9orf43, SEPTIN12, SERPINE3, RALYL, ADCY1, GABRA4, SYT15B, SOAT2, ADAMTSL2, ZNF680, TSPAN1, CHAD, PLAAT4, SPON2, SMIM17, HAO2,
SLC1A7, RBMX2, PRR18, TCAF2, CTSF, CD300LG, BHLHA15, MS4A5, SOCS4, SLCO1B1, ZNF648, ELANE, PLXNB3, HAMP, OR13C9, HOATZ, SLC6A1, CACNA2D3, OAS2, NKPD1, NACA2, IRAG2, C8orf90, RTL4, DDX4,
DQX1, TNFSF13, FPR2, DET1, DYNC1H1, CITED1, LCN12, ADAMTSL5, PTGDR2, KCNJ2, PRAP1, ZNF404, ERICH6B, FEM1C, TMEM132E, ACER3, LRIT1, ADGRG2, NR1H4, SDR16C5, DDI2, UPK3BL2, SPINT4, VWA5B2, GPR75,
CCDC38, CHIC2, GDF9, SLC22A1, STKLD1, MTFP1, SPATA31H1, VMO1, OSGIN1, PHYHIP, CTRL, GPR141, LY6G6D, PCK1, SFTA2, SLC9A2, C1orf146, ROBO4, NUTM2B, TICAM2, GET4, HLF, USH1G, GFRA4, IZUMO1,
RAB9A, B4GALT6, IGFL3, PDZD9, MYBBP1A, SOCS3, HDAC9, HES2, ADGRA1, HBA1, KLB, TPBGL
